Gene list: TARBP1
Species: Homo sapiens
Database: Harmonizome dataset CM4AI KOLF21J CRISPRi Gene Perturbation Atlas
Description: TAR (HIV-1) RNA binding protein 1. HIV-1, the causative agent of acquired immunodeficiency syndrome (AIDS), contains an RNA genome that produces a chromosomally integrated DNA during the replicative cycle. Activation of HIV-1 gene expression by the transactivator Tat is dependent on an RNA regulatory element (TAR) located downstream of the transcription initiation site. This element forms a stable stem-loop structure and can be bound by either the protein encoded by this gene or by RNA polymerase II. This protein may act to disengage RNA polymerase II from TAR during transcriptional elongation. Alternatively spliced transcripts of this gene may exist, but their full-length natures have not been determined. [provided by RefSeq, Jul 2008] (NCBI Entrez Gene Database, 6894)
Set type: gene perturbation
Association: gene-gene perturbation associations by differential expression of gene A following perturbation of gene B
Measurement: gene expression by RNA-seq

Increased expression (283):
SRL, FAM180A, AKR7L, SLC26A9, CTRC, ADGRE3, NPPB, GNLY, MGAM2, CELA3B, GLYAT, TBX15, PHB2, FAM180B, CHRND, NDRG1, TPBGL, COL7A1, FAM90A26, SLC6A18, CD274, SELPLG, PDE6A, PDE6C, DNAJC5G,
SLC6A1, SLC5A1, AADACL4, TKTL1, GSTT2, RTP3, ABCA4, EVPL, STEAP4, SPAG6, PMCH, SGCA, WFDC11, ABRA, PRG2, MNX1, ASNS, SPHK1, HBA1, PAX5, MUSK, RFPL2, CXCL2, KHDC3L, CPB1,
TRIM42, PNOC, NPIPA3, C1GALT1C1L, LRRC63, CACNG3, OR9H1, TMEM271, MYOCOS, GGTA1, FYB1, PHF24, HAO2, ALDOB, C3AR1, YIPF7, CATSPERH, SPI1, OR2T8, CCDC187, RNF227, SPMIP1, SPEGNB, PRR20G, WASH8P,
IRF2-DT, CSP2, H2BK1, LOC122526780, SMIM35, CALHM4, NFILZ, H2BW1, KRT80, KLB, IL5, C1orf162, NR1I3, OR51B5, TNFRSF18, MAGEB1, CLDN5, IFIT2, TMEM95, ISM2, ERAS, FRMD7, TLR8, SLC9A2, IQCF1,
SMPX, MYL10, SPATA25, OR51M1, FAM228A, HNF1B, PRG4, NPIPB8, C7orf57, GJD3, C1QTNF8, FAM153A, SERINC4, CPSF4L, SLC25A52, ALAS2, TEKT5, PDZRN4, LRRK2, FCN1, KIF4B, DNAJC28, KMO, SPATA9, ALOX15B,
SAMD7, ITGB3, SLC4A1, NUTM2B, ITGBL1, CCDC154, CH25H, SLC6A17, CPA5, C2orf66, CYP2A6, GABRR2, CXCR6, CGB7, NUPR1, HSD17B13, CLDN34, EDN3, OR56A4, SLC13A2, VWA3B, HAMP, NIM1K, CD28, ADIRF,
TRPM5, GJC2, SLC51B, SLC36A2, KRT40, GOLGA8J, BIN2, RIIAD1, F2RL3, CLCNKA, LY6G6C, DMRTB1, TTC34, PPP1R3G, CHST5, OXER1, PPP1R27, GH2, GCM1, APOL4, GPRC6A, LST1, CYP2D6, CARNS1, NYX,
UBOX5, CACNG2, PRR22, SP140, GOLGA8H, GFY, TNS2, SMAD9, TBC1D4, MRPS24, SOCS3, MPG, CHTF8, LY6G5C, AKR7A3, CEACAM19, ZNF544, UNC119, PLA2G4A, TAF1, PGS1, NOL9, H2AX, NT5DC2, TEKTIP1,
SMPDL3A, ARHGEF15, LOC112694756, CDH11, AP5M1, MYC, NEK7, POFUT1, MZF1, TFE3, DUSP26, TCEA3, STKLD1, TMEM217, LHFPL2, PLEKHD1, CDKN2A, MAMDC4, PTPRJ, TOGARAM1, WIPF1, SPRYD3, ZNF337, TK2, SLAIN1,
H2AZ2, MIDEAS, FBXO24, SCFD2, TASP1, PDP2, SETX, WARS2, LRRC19, UTS2R, EVI5L, ATP10B, PGM5, KCNIP1, NEGR1, GLO1, BCL2L14, PEA15, INKA2, NAALADL2, KLHL1, BCO2, FAM91A1, MTMR3, DRC8,
PHETA2, FBXW10B, PGP, TBC1D23, SLC11A2, ERRFI1, SNX4, PLEKHF1, AXL, ADNP2, ACP2, B3GALNT2, STK33, KPNA5, CFAP54, KCNJ12, TCF20, SRA1, ZRANB3, VPS8, DCP1A, PUM2, PECR, CEPT1, LIMD1,
ANKRD12, SLC8A3, MTO1, CYTL1, ZNF766, FAXDC2, TMEM218, SPON1

Decreased expression (122):
- LRRC26 (leucine rich repeat containing 26)
- B3GNT9 (UDP-GlcNAc:betaGal beta-1,3-N-acetylglucosaminyltransferase 9)
- KLK14 (kallikrein related peptidase 14)
- PCDH12 (protocadherin 12)
- LRRC61 (leucine rich repeat containing 61)
- GABRR1 (gamma-aminobutyric acid type A receptor subunit rho1)
- GUCY2D (guanylate cyclase 2D, retinal)
- LRRIQ3 (leucine rich repeats and IQ motif containing 3)
- ANGPTL7 (angiopoietin like 7)
- KCNMB1 (potassium calcium-activated channel subfamily M regulatory beta subunit 1)
- PAQR6 (progestin and adipoQ receptor family member 6)
- CCL27 (C-C motif chemokine ligand 27)
- UPK3A (uroplakin 3A)
- MAFA (MAF bZIP transcription factor A)
- CIMAP1D (CIMAP1 family member D)
- LOC124903233 (uncharacterized LOC124903233)
- SQOR (sulfide quinone oxidoreductase)
- PLEKHA3 (pleckstrin homology domain containing A3)
- GDPD3 (glycerophosphodiester phosphodiesterase domain containing 3)
- ITGA11 (integrin subunit alpha 11)
- LVRN (laeverin)
- BTBD19 (BTB domain containing 19)
- IGSF22 (immunoglobulin superfamily member 22)
- TAS2R19 (taste 2 receptor member 19)
- OVGP1 (oviductal glycoprotein 1)
- ANKRD33 (ankyrin repeat domain 33)
- ZNF142 (zinc finger protein 142)
- SNRPA1 (small nuclear ribonucleoprotein polypeptide A')
- CPNE2 (copine 2)
- ANKRD9 (ankyrin repeat domain 9)
- ID3 (inhibitor of DNA binding 3)
- RAMP2 (receptor activity modifying protein 2)
- TEX9 (testis expressed 9)
- ZNF281 (zinc finger protein 281)
- SEMA5A (semaphorin 5A)
- KIF7 (kinesin family member 7)
- AKR1C1 (aldo-keto reductase family 1 member C1)
- CUL4A (cullin 4A)
- FBXL20 (F-box and leucine rich repeat protein 20)
- STK17B (serine/threonine kinase 17b)
- RPLP2 (ribosomal protein lateral stalk subunit P2)
- ESRRB (estrogen related receptor beta)
- ACTG1 (actin gamma 1)
- RUNDC3A (RUN domain containing 3A)
- RIPPLY2 (ripply transcriptional repressor 2)
- ZNF607 (zinc finger protein 607)
- OTX1 (orthodenticle homeobox 1)
- APOA1 (apolipoprotein A1)
- NMU (neuromedin U)
- SORT1 (sortilin 1)
- SIL1 (SIL1 nucleotide exchange factor)
- CHST11 (carbohydrate sulfotransferase 11)
- MMS19 (MMS19 cytosolic iron-sulfur assembly component)
- ZNF155 (zinc finger protein 155)
- STX8 (syntaxin 8)
- NDUFA7 (NADH:ubiquinone oxidoreductase subunit A7)
- EPHA3 (EPH receptor A3)
- C17orf100 (chromosome 17 open reading frame 100)
- TAS2R31 (taste 2 receptor member 31)
- TBX6 (T-box transcription factor 6)
- ZC3H12A (zinc finger CCCH-type containing 12A)
- PRDM6 (PR/SET domain 6)
- LDB3 (LIM domain binding 3)
- NCBP2AS2 (NCBP2 antisense 2 (head to head))
- GHRHR (growth hormone releasing hormone receptor)
- CAMLG (calcium modulating ligand)
- PIERCE2 (piercer of microtubule wall 2)
- SLC49A3 (solute carrier family 49 member 3)
- SOWAHC (sosondowah ankyrin repeat domain family member C)
- RPL6 (ribosomal protein L6)
- FKBP5 (FKBP prolyl isomerase 5)
- LOC107985101 (uncharacterized LOC107985101)
- SGTA (small glutamine rich tetratricopeptide repeat co-chaperone alpha)
- E2F3 (E2F transcription factor 3)
- DUSP15 (dual specificity phosphatase 15)
- SH2D7 (SH2 domain containing 7)
- TTPA (alpha tocopherol transfer protein)
- CD164L2 (CD164 molecule like 2)
- MYD88 (MYD88 innate immune signal transduction adaptor)
- DBF4B (DBF4B-CDC7 kinase regulatory subunit)
- PLCB1 (phospholipase C beta 1)
- MAP6D1 (MAP6 domain containing 1)
- OR4D1 (olfactory receptor family 4 subfamily D member 1)
- RIOK1 (RIO kinase 1)
- CNKSR3 (CNKSR family member 3)
- ABCB8 (ATP binding cassette subfamily B member 8)
- CENPH (centromere protein H)
- LMO4 (LIM domain only 4)
- C3orf52 (chromosome 3 open reading frame 52)
- CASP3 (caspase 3)
- TMEM8B (transmembrane protein 8B)
- TPM3 (tropomyosin 3)
- EHHADH (enoyl-CoA hydratase and 3-hydroxyacyl CoA dehydrogenase)
- CRK (CRK proto-oncogene, adaptor protein)
- FAM227B (family with sequence similarity 227 member B)
- MRM2 (mitochondrial rRNA methyltransferase 2)
- GUCY1B1 (guanylate cyclase 1 soluble subunit beta 1)
- RHOBTB3 (Rho related BTB domain containing 3)
- XRCC6 (X-ray repair cross complementing 6)
- HMGB1 (high mobility group box 1)
- CENPN (centromere protein N)
- METAP1D (methionyl aminopeptidase type 1D, mitochondrial)
- MAP3K4 (mitogen-activated protein kinase kinase kinase 4)
- KBTBD4 (kelch repeat and BTB domain containing 4)
- VEZF1 (vascular endothelial zinc finger 1)
- BBIP1 (BBSome interacting protein 1)
- GARS1 (glycyl-tRNA synthetase 1)
- RAB25 (RAB25, member RAS oncogene family)
- TOX4 (TOX high mobility group box family member 4)
- SLBP (stem-loop histone mRNA binding protein)
- TMEM87B (transmembrane protein 87B)
- THNSL1 (threonine synthase like 1)
- PSMB4 (proteasome 20S subunit beta 4)
- ANKRD6 (ankyrin repeat domain 6)
- APOL2 (apolipoprotein L2)
- FKBP3 (FKBP prolyl isomerase 3)
- B4GALT4 (beta-1,4-galactosyltransferase 4)
- DHTKD1 (dehydrogenase E1 and transketolase domain containing 1)
- SMO (smoothened, frizzled class receptor)
- EFEMP2 (EGF-like fibulin extracellular matrix protein 2)
- ATP23 (ATP23 metallopeptidase and ATP synthase assembly factor homolog)
- TINF2 (TERF1 interacting nuclear factor 2)
